Organism: Homo sapiens
Source: Harmonizome dataset Tahoe Therapeutics Tahoe 100M Perturbation Atlas
Set type: drug perturbation
Association: gene-drug perturbation associations by differential expression of gene following drug perturbation
Measurement: gene expression by RNA-seq

Increased expression (100):
GAPDH, HSP90AB1, AREG, NPM1, HIVEP2, VMP1, ITGB1, INTS6, RAB7A, NFAT5, ERRFI1, HSP90AA1, SEMA3C, ERO1A, ZSWIM6, CSNK1A1, BIRC3, EIF1, IPO7, EGR1, TXNRD1, DENND5A, JMJD1C, CTNNA1, ASPH,
YAP1, ADIPOR2, PTGES3, PABPC1, ARIH1, SLC2A3, RRM2, FTL, PCBP2, HERC4, RAPGEF6, RPL7, UAP1, PPP6R3, LRRC23, YBX1, APLP2, MBD5, CAMKMT, EIF4A2, EEF1A1, SQSTM1, USP9X, C6orf62, VIM,
HNRNPA1, TMBIM6, OSBPL8, RPLP0, RCOR1, RACK1, PIK3R3, ERBIN, AKAP9, HOMER1, ZEB1, HMGA2, GPBP1, TAOK1, ANKRD17, PHC3, CAMK2D, MAP4K3, AP3S1, IGF2BP3, TNRC6B, PGK1, HSPD1, MED13, ZFAND3,
UBC, ASCC3, RB1CC1, VPS8, EEF2, SCFD1, REL, INTS4, ABI2, FXR1, USP15, USP47, AGO3, MAP3K13, HSPA9, HADHA, CRIM1, NEK7, SPDYA, PJA2, RPL32, ARID4B, SERINC1, RLF, TEX14

Decreased expression (100):
NLGN1, ROBO2, ALDH1A1, PTMA, ANKRD12, SEMA3A, HSP90B1, LRRTM4, TMSB10, ERBB4, CELF2, MKI67, MYL12B, DST, DLC1, TENM3, SMURF2, NR5A2, TOP2A, SMC4, CENPF, NEBL, SRGAP1, MMP12, CNRIP1,
ANKRD28, SNCA, DPYD, CUBN, LARP1, NHSL1, RPL35A, NAP1L1, PCDH7, RPL37A, SYT1, KIF18B, CCND1, BCHE, TMEM41B, NUCKS1, PDE4D, CLPTM1L, OLR1, STARD4, MAP1B, ITGBL1, IFIH1, KCNQ5, CMIP,
KPNB1, PTMS, PDGFC, TGM2, PRR11, ATP5F1B, CLDN1, LMO7, P3H2, CENPE, TPT1, AXIN2, FSTL5, HNRNPA2B1, CALR, NR2F1, ZNF804A, HMGA1, EHBP1, EIF5B, HLTF, CDK6, HNRNPD, TMEM131, YWHAB,
TUBB, DDX17, CCN2, HSPA5, ASPM, TWSG1, CRISPLD1, CMSS1, PRKDC, CCT6A, XPO1, ANXA1, SYNCRIP, AKAP12, GCG, ATP9A, NCAPD2, RPS21, ATP1B3, ANKRD11, TPR, AFG3L2, THSD7A, SCD, SMC3

Gene set: ULK-101_A-427
ULK-101 perturbation in A-427 cell line (Tahoe Therapeutics)
